GSE157049,GSE157051 6 V 2 METFORMIN MOUSE
Mus musculus, Enrichr library RummaGEO DrugPerturbations 2025

Study: GSE157049, GSE157051
Set type: genes differentially expressed after treatment with a drug or compound
Resource: https://rummageo.com/

Up-regulated or higher (293):
Mrps22, Igfals, Pask, Ngrn, Ecsit, Ston2, Smarcal1, Camkk2, Ssna1, Sugp2, Cilk1, Atp5mc1, Ralgps2, Mob1a, Eef2k, Mtg2, Tubg1, Apom, Tubgcp4, Aprt, Itga5, Mix23, Kctd2, Nae1, Ppp1r21,
Kat2a, Fnta, Psmd5, Zfp260, Elp4, Nlk, Ttc9c, Rhobtb3, Polr3e, Fam149a, Xxylt1, Nxt1, Cldn1, Tmx2, Rnf170, Gins3, Pik3r3, Mtrfr, Rfng, Cnep1r1, Tmem170, Btbd10, Angel2, Tmem250, Thap3,
Memo1, Gramd4, Hs3st6, Gemin6, Gna11, Chordc1, Lgals8, Mcfd2, Zfhx2, Tfdp1, Snx27, Flywch1, Thpo, Med6, C1galt1, Tpst1, Acmsd, Strip1, Nr1h3, Mre11a, Shfl, Ptcd2, Bin1, Ttc7, Mrpl36,
Nup35, Tdrd7, Mettl25, Uhrf2, Amigo3, Ap2a2, Cox20, Thg1l, Ttl, Ern1, Them6, Sigirr, Zranb2, E2f6, Maco1, Lasp1, Homer1, Slc25a45, Galnt10, Cep78, Map3k4, Ankrd54, Fbxo22, Ndufaf4, Nelfb,
Med8, Sgsh, Dhx29, Mrpl19, Ranbp3l, Pxylp1, Ldah, Tjp3, Cdk4, Taf5, Kcnc3, Tmem167, Tbck, Ulk3, Rexo2, Tbc1d7, Gemin7, Phlda2, Thtpa, Ppil1, Slc30a10, Pigh, Rab23, Atf6b, Srr,
Rangrf, Tnpo2, Wrap73, Tada2a, Mocos, Dis3l, Shh, Ccdc51, Rpusd4, Fgfr2, Rab24, Caml, Zfyve19, Tmem39b, Cobl, Mlxipl, Mroh8, Cables2, Eri1, Scrn3, Pcgf6, Ror1, Rbm34, B3galnt2, Sae1,
Dgcr8, Abca2, Cnot8, Ovca2, Exog, Hdac1, Cc2d1a, Rnpep, Gltpd2, Trmt11, Smim15, Lcmt1, Slx4ip, Ints13, Pgp, Spata17, Snx15, Cnpy4, Trappc13, Haus6, Cox6a2, Mtif2, Hdhd3, Smad5, Kctd7,
Nup54, Nek4, Suv39h2, Mllt1, Agap2, Slc6a6, Tm6sf2, Ankrd27, Zbtb33, Adra1b, Tada3, Mlec, Ppm1f, Tsr3, Capn7, Mrpl34, Lrwd1, Tmem107, Gpn1, Tia1, Fastkd2, Gnaz, Yars1, Haus3, Spast,
Nhlrc1, Id2, Zfp335, Zcchc17, Raf1, Tsen54, Prdm10, Ints11, Sh3gl2, Med19, Mis12, YAE1, Tpi1, Slc26a6, Zdhhc18, Opa3, Tgfa, Usp21, Krit1, Lactb2, Mlh3, Zbtb18, Mdp1, Dtx4, Ptpn3,
Hcfc2, Ccdc127, Mgme1, Ndufaf5, Rbm15b, Phf10, Samd1, Pwwp3a, Mmp19, Itpa, Mypop, Osgin1, Asap3, Nr2f6, Cul2, Gmcl1, Dnajb14, Zfp664, Inpp5e, Commd2, Ints10, Mettl23, Ccnc, Pomgnt2, Tubd1,
Hikeshi, Wnt5b, Med21, Cacul1, Polr3k, Mfhas1, Cped1, Spats2, Mesd, Rorc, Ift20, Ncbp2, Fam3a, Wdr5b, Dna2, Ormdl1, Leo1, Ficd, Smyd2, Ppa1, Zbtb17, Senp5, Ppp1r8, Dusp11, Taf12,
St7l, Tmem70, Pak4, Nudt22, Dnajc24, Apba3, Pus3, Madd, Ccnh, Fzr1, Slc33a1, Snapc2, Dtwd1, Impa1, Btbd8, Smim26, Rasa1, Depdc7

Down-regulated or lower (308):
Rbms1, Gata2, Pianp, Acat1, Itga2b, Kcnb1, Mafb, Acsf2, Pik3r5, Doc2b, Foxo1, Itga8, Mxra8, Cd300lg, Septin6, P2ry2, Man2c1, Pear1, Mamld1, Rasa4, Sdcbp2, Mmp12, Ntrk1, Khsrp, Chp1,
Pde1b, Aldh9a1, Flvcr2, Gpsm1, Slc25a22, Aamp, Ramp2, Aff4, Picalm, Atl2, Fkbp7, Hspg2, Nhlrc2, Chrm2, Baiap2l1, Gcnt1, Brap, Rhobtb1, Gpcpd1, Gpihbp1, Slc22a5, Cyp2e1, Retreg1, Acadl, Wbp2,
Cend1, Acadm, Mycbp2, Pcnx1, Igsf11, Erich4, Rab27a, Dot1l, Nr1i2, Rnps1, Decr1, Cercam, Thbs2, Ncam1, Tacc2, Galnt2, Enc1, Olfml3, Pde4d, Tle3, IFI27L2, Wbp1l, Cast, Arl4a, Ccdc80,
Ankrd11, Hoxa5, Cobll1, Coro2a, Rhoc, Col14a1, Cd68, Sds, Slc16a9, Kank3, Sik3, Daam2, Inmt, Themis, Col6a1, Rnf44, Slc25a51, Tmem8b, Rab9, Dio3, Cidea, Ephb2, Mogat1, Cblb, Map3k13,
Etfdh, Plppr4, Ccni, Slc43a3, Dgkh, Fabp4, Smc4, Bgn, Gp1ba, pc, Sag, Fcf1, Xrn2, Pex16, Cracr2b, Vwa8, Pkm, Ankrd44, Slc25a10, Tmed5, Celf2, Sbf2, Etnk2, Larp4, Lmbrd1,
Aqp1, Slc6a16, Pex11a, Aass, Cd63, Lama2, Tns2, Ctse, Mbnl2, Foxk1, Slc44a3, Tnks, Ehhadh, Ppargc1b, Fbln5, Hspa2, Adamts14, Map1lc3a, Adgrf5, Rad51b, Pnpla2, Tmem82, C1qtnf6, Adcy6, Pik3ip1,
Ap2s1, Cyth1, Rassf2, Lyve1, Jag2, Kif5a, Bhmt, Tpk1, Gmpr, Hsd17b8, Inpp5d, Pcsk4, Slc25a4, Got1, Cidec, Anxa2, Pltp, Prkce, Tcp11l2, Pptc7, Pdp2, Lrp6, Arhgef9, Ifit2, Acot8,
Chd7, Ndrg1, Pi16, Etfa, Trim35, E2f8, Endou, Slc39a5, Igfbp7, Zfp608, Rhbdd2, Rcn3, ZNF3, Lamb3, Eci2, Corin, Vwf, Slc7a2, Ecm2, Gprasp3, Pecam1, Acsl1, Ube2e2, Robo4, Ak1,
Hk2, Lat2, Plin4, Sh3tc1, Pxdn, Slc16a5, Inca1, Pparg, Sp100, Reln, Spata6, Lpin2, Ltbp4, Chrna2, C1qtnf7, Grpel2, Slc9a9, Oas3, Numbl, Abcg8, Acadvl, Tmem87b, Abcg5, Hmgcs2, Prr3,
Zbtb47, Golm2, Angptl4, Pcdh17, Scn3a, Gng2, Prxl2a, Elovl5, Bmf, SERHL2, Garre1, Cdc40, Suclg2, Tmc8, Ttc9, Celsr3, Dnmbp, Pcna, Notch4, Klhl29, Hmcn1, Erg, Ophn1, Agxt2, Mat2a,
Sdk2, Abcd3, Aldh2, Scyl2, Ecm1, Gpat4, Gde1, Tcf7l1, Gstt1, Nceh1, Hr, Crcp, Gab2, Cyth3, Col16a1, Hadh, Slc24a3, Ppic, Rab11b, Srrm2, Tmtc1, Hmgcl, Adgrg2, Stab1, Cpxm1,
Col1a1, Col1a2, Map4k4, Erbb4, Map3k6, Ror2, Oat, Sh3pxd2b, Hadha, Dazap2, Por, Anln, Ppp2r2d, Naaladl2, Myo5a, Fabp1, Klhdc8b, Tcf25, Rnase10, Rdh16, Adamts2, Adgrl3, Map3k15, Celf4, Gucy1a1,
Tgfbr3, Thrap3, St3gal5, Ppp2r1a, Lamb1, Atp9a, Atp1b1, Tmcc2
